# CPC004 PC3 6H-practolol-10.0

Organism: Homo sapiens
Source: Enrichr library LINCS L1000 Chem Pert
Set type: genes differentially expressed after treatment with a drug or compound
Resource: https://clue.io/

Up-regulated or higher (21):
ACSL5, ADGRG1, AK2, ATP2A3, BCKDK, BCL10, CALM1, CIB2, DDX19A, DOCK9, EIF3M, HLA-DQB1, ITGA2B, KCNJ5, MAP3K3, MLLT10, OR2W1, ZNF79, ZNHIT2, ZNHIT3, ZNHIT6

Down-regulated or lower (14):
FAT1, DNAI2, C2CD2L, FBXO9, CYP2C9, ENSA, HEMK1, CILP, TUBB6, KNL1, BTD, MYO10, MYC, HMOX1
